# CPC006 A549 24H-tyrphostin ag 1478-56.78

Organism: Homo sapiens
Source: Enrichr library LINCS L1000 Chem Pert
Set type: genes differentially expressed after treatment with a drug or compound
Resource: https://clue.io/

Up-regulated or higher (72):
ADARB2 AGGF1 AKR1C2 ALDH7A1 ARID5A BTF3P11 BUB1 C5 CACNA1D CACNG4 CALM1 CAT CAV2 CBFA2T3 CCDC9 CCL25 CCNA2 CCP110 CD40 CELSR3 CEP57 CEP76 CEP83 CHEK2 CLEC4M
CYP2J2 DAG1 DBT DCAF10 DENND2D DGLUCY DGUOK DNMT3L DSE DTX3 DUSP4 ELAC2 EPN2 EPOR EZH1 FBN1 FSCN1 GATD3 GCFC2 GDI2 GLS GRTP1 GTSE1 HFE HPRT1
HS2ST1 HUS1 ICAM1 IFNA2 NUDT7 OXSR1 PCK2 PKP3 PNKP POLE2 PRKAG2 RAB1A RC3H2 RHOA RPS6 SDHAF3 SLC27A3 SPEN TIGAR TMEM255A TRIM13 VWA7

Down-regulated or lower (175):
AAK1, AASS, ABHD2, ACTB, ACTR5, ADAMTS7, ADAR, ADCY9, ADRB3, AFF1, AGRN, AHCYL2, AHNAK, AJAP1, AKIRIN2-AS1, AKR1A1, AKR1C1, AKT1, ALDH3A1, ALOX5AP, ALPL, AMD1, AMPD2, ANK2, ANKRD12,
ANKRD2, AP1M2, APAF1, APMAP, APPBP2, AQP4, ARMC8, ASB1, ASB8, ASF1A, ASTN1, ATF4, ATP2A3, ATP5MJ, ATP6V0A1, ATP8B4, ATP9A, AVEN, B3GALT1, BABAM2, BAD, BCAT1, BLNK, BLOC1S1, C12orf43,
CACNA1I, CACNB1, CACYBP, CALCRL, CALU, CAPN10, CAPNS1, CASKIN2, CCL18, CCL5, CCND2, CCNF, CD47, CD81, CDC14B, CDC16, CDKL3, CDKL5, CDKN2D, CEP68, CES3, CLN3, CLU, COA1, COCH,
COL4A6, COL5A1, COMT, COPS7B, COPS8, COPZ1, CR2, CRB1, CRISP3, CRK, CRYGC, CYP1A1, DAXX, DCAKD, DDX17, DDX27, DEGS1, DLG1, DOCK9, DPF2, DTNB, DUSP3, EED, EGFR, EHMT1,
EIF4G1, ELMO1, ENOPH1, ENPP1, ENSA, EP300, ETF1, FERMT2, FGFR1, FLJ42627, FMO2, FMO5, FOLH1, FRAT2, FUBP1, GABRG2, GABRR2, GATA3, GFI1B, GJB5, GMPR2, GNA11, GNB3, GORASP2, GPATCH3,
GPRASP3, GRM1, GTF2A1, GYG2, H2BC8, HESX1, HLA-DPA1, HLA-DRA, HLTF, INAVA, INKA2, ITIH4, ITPR1, KAZALD1, KRT5, LAGE3, LSR, MAB21L1, MIA2, MTCL1, MYL9, NALF2, NENF, NEU2, NRIP1,
NRSN2, NRTN, POP4, PPP1R13B, PROS1, PRPF18, PRSS23, PTPN21, PTPRC, RBM6, RPL39L, SACK1E, SEC23A, STAT5B, TDRD3, TEAD3, TFDP1, TIMM17B, TMEM230, TSLIG2, WASF3, XBP1, ZC2HC1C, ZNF443, ZNF79
